Gene list: Ponatinib_Hs 766T
Species: Homo sapiens
Database: Harmonizome dataset Tahoe Therapeutics Tahoe 100M Perturbation Atlas
Description: Ponatinib perturbation in Hs 766T cell line (Tahoe Therapeutics)
Set type: drug perturbation
Association: gene-drug perturbation associations by differential expression of gene following drug perturbation
Measurement: gene expression by RNA-seq

Increased expression (100):
NDRG1, CLU, GAPDH, LDHA, ENO1, MEF2A, NAMPT, CD44, EMP1, MBNL2, ITCH, OGA, DSTN, ANXA1, PGK1, ESYT2, GOLGA4, KRT17, CANX, ITGA6, GPRC5A, EZR, ARRDC3, ERO1A, NR3C1,
SCD, RICTOR, CAMK2D, AKAP9, P4HA1, NFATC2, MINDY2, LOC112694756, CUL4B, SERINC3, ANLN, KTN1, EFHD2, CD99, DLG1, FHIP1A, NPEPPS, DHRS3, FTH1, PTPN14, PARP4, LMNA, LGR4, HSP90AB1, PHF21A,
POLR2A, PDK3, CAV1, MRPS6, MXI1, TRIO, GARS1, KDM7A, ZNF292, ARL6IP1, NCOA3, RBM39, LMAN1, ANXA2, TPM3, FN1, RBPJ, FNIP1, TMSB4X, SKIC3, LIFR, ARFGEF2, PJA2, PDIA3, IGF2,
TMSB10, UBE2V1, ANKH, RAB6A, TXNIP, ANKRD33B, HSP90B1, KIF16B, SQLE, BNIP3L, RTN4, CALU, SLC6A6, GLYAT, EEF2, KIAA1217, PTTG1IP, B4GALT5, YBX3, KRT6A, SLC5A3, CSDE1, MARCHF6, RIOK3, EGLN1

Decreased expression (100):
CD55, IL1RAPL1, MTSS1, PALM2AKAP2, INTS6, SLC35F3, PDLIM5, HMGA2, HERC4, HIVEP3, BCAR3, ANO1, PDE4D, DDX60L, ST3GAL6, RIGI, DPYD, RASAL2, THSD4, ZSWIM6, EXT1, RCOR1, PALLD, HDAC9, ALCAM,
GBE1, SULF2, RALY, DGKH, IFI44L, KCNMA1, VCL, CDH11, MECOM, PICALM, HIVEP2, CTBP2, LUZP1, CDK6, EFNA5, CSMD2, DDAH1, PSD3, IMMP2L, HSPG2, LAMC2, STAT1, MPRIP, BRIP1, SLCO1B3-SLCO1B7,
SP100, MAML2, CORO2A, HIVEP1, ADAMTS6, TBC1D8, PARP14, LAMA5, PHLDB2, RAD51B, HNRNPA2B1, DENND1A, RNF217, MICAL2, MTAP, MACF1, RABGEF1, INPP4B, MAP4K4, SETX, CMIP, CUX1, OGDH, NRIP1, PITPNB,
SOX5, EIF4G3, SMYD3, IFI44, NCKAP5, NPAS2, EGFR, TEAD1, DDX60, CLIC4, CDK17, IQCJ-SCHIP1, AKAP13, KIAA1549L, AGAP1, ACTN1, TNS3, ABCA13, RHOJ, AHRR, HELZ2, EPB41L1, ACTN4, RAP1B, ITGA3
